# 9hr phenylbutazone

Organism: Rattus norvegicus
Source: Enrichr library TG GATES 2020
Set type: genes differentially expressed in rat or human cells and tissues after a compound
Resource: https://toxico.nibiohn.go.jp/english/

Genes (407):
Abcb1a Abcc3 Abhd15 Acaca Acbd6 Acer2 Acly Acmsd Acp3 Adam22 Adamts7 Adarb1 Adcy4 Adipor2 Adpgk Ahsa1 Aifm2 Akr1b15 Akr1c8 Alas1 Alas2 Aldh1a7 ALDR5 Amh Anapc2
Ankrd37 Ankrd46 Anxa3 Anxa4 Apol9a Aqp8 Por Arhgap42 Arpp19 Arrdc3 Aspg Atf4 Atg4d Atl2 Atxn10 Avpi1 Azin1 Bag3 Baiap2 Batf2 Bbs2 Bcl3 Bcl6b Bdh1 Bmf
Bnip3l C5h1orf210 Ca3 Casp4 Ccdc120 Ccdc86 Ccl4 Ccng2 Cd180 Cd300a Cd38 Cd52 Cdc25b Cdh2 Cdkn2aip Cebpd Cebpz Cela1 Cep15 Cep76 Cers6 Cgn Chordc1 Ciapin1 Cidec
Cmpk2 Cmtm6 Commd7 Cpne8 Csad Csrp1 Ctsl Cxcl1 Cxcl10 Cyp26a1 Cyp3a23-3a1 Cyp4a3 Cyyr1 Ddx21 Ddx60 DENN2B Dhx58 Dlg3 Dnaja1 Dnajb1 Dram1 Dsc2 Dusp1 Efna1 Eid1
Eif1a Eif2b3 Eif4e3 Elovl5 Epb41 Eprs1 Evi2b Evl Fads1 Fads2 Fam117a Fam117b Fam13a Fam149a Fasn Fbxo30 Fcer1g Fgf21 Fitm2 Fmo5 Fn3k Fndc3b Fndc4 Foxn3 Foxp1
Ftsj3 Fundc1 Gadd45a Gadd45b Gar1 Gas5 Gbp2 Gbp7 Gckr Gldc Glrx GM44505 Gmps Gnl2 Gnl3 Gpcpd1 Gpd1l Gpm6a Gpt2 Gpx2 Gtf2h1 Gtpbp4 Gzma H2-q7-ps1 Hao2
Heatr1 Hes6 Hmox1 Hnrnpu Hsp90ab1 Hspa14 Hspb8 Hsph1 Htatip2 Hykk Ifgga2l1 Ifi44 Ifit3 Igf2bp3 Il15 Il1r1 Impact Insig2 Irak2 Irak3 Irf6 Irf7 Irs3 Isg15 Jam2
Jmjd6 Junb Kank1 Kcnk5 Khnyn Kiaa0040 Klf6 Klhl25 Krt10 Krt18 Kti12 L3mbtl3 Ldaf1 Leng1 Lgals3bp Lgsn Limk2 LOC100361067 LOC100910424 LOC100910973 LOC100911030 LOC100912151 LOC102546432 LOC102554026 LOC102555400
LOC500013 Lrp5 Ltbr Lurap1l Ly6e Ly86 Lzts3 Mafb Maged1 Mageh1 Map2k6 Map7d1 Mcl1 Mdm2 Med27 Mex3d Mkks Mmgt1 Mpdz Mpg Mrpl47 Mrpl49 Mrps18b Ms4a6a Mst1
Mthfr Mx1 Mx2 Mxi1 Myd88 Nars1 Nceh1 Ndufaf4 Nectin2 Nfil3 Nfkbiz Nherf1 Nifk Nip7 Noc2l Nolc1 Nop14 Nop58 Nox4 Nploc4 Nrep Nt5e Oas1a Ociad2 Olr59
Osbpl11 Osgin1 P2ry14 Pak1ip1 Paqr7 Paqr9 Parp1 Pdcd4 Pdk1 Pdk4 Pdp2 Pelo Pigp Pkdcc Pla2g12a Plaa Pld1 Plekha6 Plpp3 Plrg1 Pmepa1 Pnn Polr1f Polr3g Pou6f1
Ppan Ppfibp2 Ppid Pprc1 Ppt1 Prune2 Psmb9 Psmd12 Psmd14 Ptdss2 Ptger3 Ptgis Ptpn21 Qprt Rab40b Rad17 Ralgps2 Rassf1 Rassf8 Rbsn Rell1 Reps2 Retsat Riox1 Ripk3
Rnf113a2 Rnf141 Rnf169 Rnf185 Rnf213 Rnf217 Rnmt Rrp12 Rrp8 Rrs1 Rsad2 RT1-Ba RT1-S3 Samd4b Sec23b Serpina7 Sesn1 Setd4 Sfpq Shf Sik2 Slc13a4 Slc16a13 Slc1a4 Slc25a12
Slc25a23 Slc38a2 Slc3a2 Slc43a1 Slc43a2 Slc7a1 Slfn3 Slfn5 Smim24 Smoc1 Socs3 Srxn1 St8sia3 Stac3 Stat1 Stat3 Stip1 Stk40 Stn1 Taf4b Tbc1d15 Tbc1d25 Tbc1d31 Tbc1d8 Tbx3
Tcea3 Tcf7l2 Tead1 Tent5a Tex2 Tgfb1 Tgs1 Timm9 Tmbim7 Tmem140 Tmem144 Tmem263 Tmem39a Tnfrsf12a Tnfrsf1a Tnfrsf21 Tom1l2 Tradd Trib3 Trim26 TRIM34B Trmt61a Tsen2 Tsku Ttpal
Txnrd1 Uba7 Ube2g2 Ube2k Ubxn2a Ucp2 Ufd1 Ugt2b1 Ugt2b34 Unc5cl Unkl Usp14 Usp18 Vangl1 Vav2 Veph1 Vnn1 Vopp1 Wapl Wdr75 Wsb1 Xcl1 Yars1 Zdhhc23 Zfand2a
Zfand5 Zfp180 Zfp612 Zfp764l1 Zfp958l1 Zfyve21 ZNF436
